Organism: Homo sapiens
Source: Enrichr library LINCS L1000 Chem Pert
Set type: genes differentially expressed after treatment with a drug or compound
Resource: https://clue.io/

Up-regulated or higher (141):
- A4GALT (alpha 1,4-galactosyltransferase (P1PK blood group))
- ABHD6 (abhydrolase domain containing 6, acylglycerol lipase)
- ADRB3 (adrenoceptor beta 3)
- AFF1 (ALF transcription elongation factor 1)
- ALDH3A1 (aldehyde dehydrogenase 3 family member A1)
- ALDH3A2 (aldehyde dehydrogenase 3 family member A2)
- ALX3 (ALX homeobox 3)
- ANP32A (acidic nuclear phosphoprotein 32 family member A)
- APAF1 (apoptotic peptidase activating factor 1)
- ART3 (ADP-ribosyltransferase 3 (inactive))
- ASRGL1 (asparaginase and isoaspartyl peptidase 1)
- ATP2C2 (ATPase secretory pathway Ca2+ transporting 2)
- BCKDK (branched chain keto acid dehydrogenase kinase)
- BCL10 (BCL10 immune signaling adaptor)
- BCL2L10 (BCL2 like 10)
- BTN3A2 (butyrophilin subfamily 3 member A2)
- BTRC (beta-transducin repeat containing E3 ubiquitin protein ligase)
- C5 (complement C5)
- C8orf33 (chromosome 8 open reading frame 33)
- CA4 (carbonic anhydrase 4)
- CAPG (capping actin protein, gelsolin like)
- CASP5 (caspase 5)
- CCL25 (C-C motif chemokine ligand 25)
- CCND2 (cyclin D2)
- CDH3 (cadherin 3)
- CDK10 (cyclin dependent kinase 10)
- CDK4 (cyclin dependent kinase 4)
- CDV3 (CDV3 homolog)
- CEP57 (centrosomal protein 57)
- CEP76 (centrosomal protein 76)
- CNMD (chondromodulin)
- CTBP2 (C-terminal binding protein 2)
- CTF1 (cardiotrophin 1)
- DDB1 (damage specific DNA binding protein 1)
- DGAT1 (diacylglycerol O-acyltransferase 1)
- DICER1 (dicer 1, ribonuclease III)
- DIPK2B (divergent protein kinase domain 2B)
- DR1 (down-regulator of transcription 1)
- DRD2 (dopamine receptor D2)
- DTNA (dystrobrevin alpha)
- DYNC2LI1 (dynein cytoplasmic 2 light intermediate chain 1)
- ECEL1 (endothelin converting enzyme like 1)
- EDA (ectodysplasin A)
- EHD2 (EH domain containing 2)
- ENDOU (endonuclease, poly(U) specific)
- FMO5 (flavin containing dimethylaniline monoxygenase 5)
- GABRP (gamma-aminobutyric acid type A receptor subunit pi)
- GLUL (glutamate-ammonia ligase)
- GPC4 (glypican 4)
- GREM2 (gremlin 2, DAN family BMP antagonist)
- GUF1 (GTP binding elongation factor GUF1)
- GZMA (granzyme A)
- HACD3 (3-hydroxyacyl-CoA dehydratase 3)
- HAVCR1 (hepatitis A virus cellular receptor 1)
- HDAC6 (histone deacetylase 6)
- HOXA10 (homeobox A10)
- HSD17B11 (hydroxysteroid 17-beta dehydrogenase 11)
- HSPG2 (heparan sulfate proteoglycan 2)
- HSPH1 (heat shock protein family H (Hsp110) member 1)
- HTR3A (5-hydroxytryptamine receptor 3A)
- HUNK (hormonally up-regulated Neu-associated kinase)
- HUS1 (HUS1 checkpoint clamp component)
- IFNGR1 (interferon gamma receptor 1)
- IGHM (immunoglobulin heavy constant mu)
- IL12A (interleukin 12A)
- IL16 (interleukin 16)
- IMPG1 (interphotoreceptor matrix proteoglycan 1)
- INHBE (inhibin subunit beta E)
- ITGB4 (integrin subunit beta 4)
- JAK3 (Janus kinase 3)
- JUN (Jun proto-oncogene, AP-1 transcription factor subunit)
- KAT6A (lysine acetyltransferase 6A)
- KAZALD1 (Kazal type serine peptidase inhibitor domain 1)
- KCNA5 (potassium voltage-gated channel subfamily A member 5)
- KCNJ12 (potassium inwardly rectifying channel subfamily J member 12)
- KHDRBS1 (KH RNA binding domain containing, signal transduction associated 1)
- KRT6A (keratin 6A)
- LAMA1 (laminin subunit alpha 1)
- LDLRAP1 (low density lipoprotein receptor adaptor protein 1)
- LLPH (LLP homolog, long-term synaptic facilitation factor)
- LMAN1 (lectin, mannose binding 1)
- LMX1B (LIM homeobox transcription factor 1 beta)
- LOC145678
- LTBR (lymphotoxin beta receptor)
- MAP2K2 (mitogen-activated protein kinase kinase 2)
- MAPRE3 (microtubule associated protein RP/EB family member 3)
- MEIS3P1 (Meis homeobox 3 pseudogene 1)
- MT1G (metallothionein 1G)
- MTMR7 (myotubularin related protein 7)
- NBR1 (NBR1 autophagy cargo receptor)
- NCR3 (natural cytotoxicity triggering receptor 3)
- NFATC3 (nuclear factor of activated T cells 3)
- NPM1 (nucleophosmin 1)
- NPM3 (nucleophosmin/nucleoplasmin 3)
- NR0B1 (nuclear receptor subfamily 0 group B member 1)
- NR0B2 (nuclear receptor subfamily 0 group B member 2)
- NTRK1 (neurotrophic receptor tyrosine kinase 1)
- NUBP2 (NUBP iron-sulfur cluster assembly factor 2, cytosolic)
- NUDT21 (nudix hydrolase 21)
- NXT1 (nuclear transport factor 2 like export factor 1)
- OGT (O-linked N-acetylglucosamine (GlcNAc) transferase)
- OSM (oncostatin M)
- OXSR1 (oxidative stress responsive kinase 1)
- PGRMC1 (progesterone receptor membrane component 1)
- PIH1D1 (PIH1 domain containing 1)
- POU4F2 (POU class 4 homeobox 2)
- PPP1CA (protein phosphatase 1 catalytic subunit alpha)
- PRAMEF10 (PRAME family member 10)
- PRAMEF11 (PRAME family member 11)
- PRPF18 (pre-mRNA processing factor 18)
- PSMB5 (proteasome 20S subunit beta 5)
- PTK2B (protein tyrosine kinase 2 beta)
- PTPRJ (protein tyrosine phosphatase receptor type J)
- SRSF11 (serine and arginine rich splicing factor 11)
- SYNRG (synergin gamma)
- TACC2 (transforming acidic coiled-coil containing protein 2)
- TAOK2 (TAO kinase 2)
- TBC1D1 (TBC1 domain family member 1)
- TBC1D31 (TBC1 domain family member 31)
- TCF12 (transcription factor 12)
- TCP11L1 (t-complex 11 like 1)
- TES (testin LIM domain protein)
- TF (transferrin)
- TFPI (tissue factor pathway inhibitor)
- TGFB2 (transforming growth factor beta 2)
- TGM3 (transglutaminase 3)
- THRA (thyroid hormone receptor alpha)
- TLL2 (tolloid like 2)
- TNFAIP8 (TNF alpha induced protein 8)
- TNIP1 (TNFAIP3 interacting protein 1)
- UTP14A (UTP14A small subunit processome component)
- WASHC3 (WASH complex subunit 3)
- WNT6 (Wnt family member 6)
- WWOX (WW domain containing oxidoreductase)
- YIF1B (Yip1 interacting factor homolog B, membrane trafficking protein)
- ZNF287 (zinc finger protein 287)
- ZNF512B (zinc finger protein 512B)
- ZNF821 (zinc finger protein 821)
- ZNF83 (zinc finger protein 83)
- ZWILCH (zwilch kinetochore protein)
- ZWINT (ZW10 interacting kinetochore protein)

Down-regulated or lower (247):
ABCC6, ABCE1, ABI2, ACAP1, ACO2, ACVR1, ADAM17, ADCY2, ADM, ADSS2, AGA, AICDA, AIMP2, AKIRIN2-AS1, AKR1A1, AKR7A3, ALDH3B1, AMOT, ANGPTL2, ANXA10, ANXA11, AP3D1, APBB2, APC2, API5,
APIP, APLP2, APPBP2, ARAP2, ARHGAP25, ARHGAP28, ARHGAP32, ARHGAP33, ARID5B, ARMH3, ARPC4, ARPP19, ARRB2, ASB1, ASB8, ASF1A, ASGR2, ASIC2, ATF4, ATP2A2, ATP2A3, ATP2B1, ATP5MJ, ATP6V0E2, ATP8A1,
AVIL, BBIP1, BCLAF1, BICD2, BIRC2, BNC2, BTD, BTF3, C22orf31, CA12, CACNA1S, CACNB1, CACNG4, CACNG5, CACYBP, CAD, CADM4, CALCB, CALM1, CAMLG, CARMIL1, CASKIN2, CBFA2T2, CBX8, CCDC81,
CCL8, CCNA1, CD226, CD28, CD36, CD7, CD8B, CDC14B, CDC20, CDC27, CDH4, CENPM, CEP135, CEP170, CHD3, CHL1, CHN2, CLEC1B, CLEC7A, CLN3, CNIH1, CNOT3, CNOT8, COL19A1, COL2A1,
COL5A1, COLGALT2, COMT, COPZ1, COPZ2, COQ8A, COQ9, COX5A, CPNE3, CPS1, CPS1-IT1, CREB1, CREBBP, CREBZF, CREM, CSE1L, CSH1, CTAG2, CTDP1, CTDSP1, CTDSPL, CTSE, CUL4A, CUL9, CYP21A2,
CYP3A43, DAXX, DCAF17, DCAF8, DCHS1, DCK, DCT, DDX3X, DEGS1, DENR, DEPDC1, DKC1, DKK3, DNAH6, DNAJC1, DPH2, DRAM1, DSP, EDNRB, EGFR, EGOT, EHD3, EIF3M, EIF5A, ELK4,
EMC8, ENPP1, EPCAM, EPHA3, ESRRA, ETV2, ETV5, FBXW4P1, FDFT1, FFAR2, FGFR2, FOXF1, FOXO4, FRMD8, FUBP1, GAB2, GALE, GAPDH, GBE1, GHITM, GHR, GHRHR, GMNN, GPR65, GRAMD1C,
GRN, GTF2A1, GTF2E2, HADHA, HAUS7, HBB, HCG4, HEBP1, HGF, HLA-DOA, HLA-DRA, HLF, HLTF, HROB, ID4, IFI44L, ITIH4, KIFBP, KPLCE, MAMLD1, MAPKAPK2, MYO10, NALF2, NAXD, NGRN,
NKAPD1, NOTCH1, NPRL3, NUP133, NUP62, NUS1P3, OXCT1, PCM1, PDLIM2, PLA2G15, POP4, PPIL2, PPP1R14B, PRKAR1A, PRKAR1B, PSMD9, PXN, RAB5IF, RALB, RBM48, RECK, RPN1, RSRP1, SCP2, SNX6,
SOS2, SOX11, SPAG7, SPINK2, SSBP2, STAT5B, STK25, TASOR2, TEX41, THAP12, TMCO1, TMED10, TMEM230, TP53BP1, TRIM2, TSPAN3, TWF2, UBE2J1, USP14, XBP1, XK, ZDHHC6

Set: CPC006 HA1E 24H-BRD-K15563106-177.6
